Gene list: Oxymetazoline-0.5 mg/kg in Water-Rat-Liver-1d
Species: Rattus norvegicus
Database: Enrichr library DrugMatrix
Set type: genes differentially expressed in rat or human cells and tissues after a compound
Resource: https://ntp.niehs.nih.gov/drugmatrix/

Up-regulated or higher (327):
A2m Abat Abcb6 Acaa1b Acaa2 Acadl Acadvl Ace Acox1 Acsl4 Acsm2 Acss2 Actl6a Adtrp Agpat2 Ahcy Akr1a1 Akr1c14 Alad Alas2 Alcam Ang Anpep Aox1 Ap2m1
Apcs Apoa1 Apoa2 Apoa5 As3mt Asgr2 Atp1b1 Atp5mf Atp5po Azgp1 Babam2 Bola1 Bud31 C18h18orf32 C1galt1c1 C1qa C1qc C3 C4bpa C4bpb C5h1orf50 C5l1 Ca5a Calm2 Ccdc126
Ccdc47 Cd14 Cd302 Cd63 Cdh17 Cenatac Cenpi Cept1 Cfi Chmp5 Chpt1 Churc1 Cisd3 Clk4 Clns1a Clpp Cltc Cmbl Cmc1 Cops4 Coq3 Cox14 Cox18 Cox5a Cox7a2l
Cox7b Cpn1 Cpt2 Crat Creld2 Ctsf Ctsl Cxcl1 Cyb5a Cyp2a2 Cyp2c22 Cyp2e1 Cyp3a18 Cyp51 Cyp7a1 Dcn Dcxr Decr1 Diaph1 Dnajc15 Dnajc3 Dnase1l3 Uox Dph3 Dpyd
Dusp11 Ece1 Echdc2 Eci3 Eef1b2 Eef2 Ehhadh Eif2s1 Eif3h Eif4a1 Ephx2 Erlin1 Exosc4 F10 F5 Fabp7 Fahd1 Fahd2a Fcgrt Fcna Fdft1 Fetub Fmo5 Ftcd Fth1
G0s2 Gchfr Gck Ggh Glod5 Glul Glyatl2 Gnmt Grpel1 Haao Hadh Hadhb Helz2 HIAT1 Hikeshi Hmga2 Hmgcr Hmgcs1 Hp Hsd17b6 HSD3B Hspa5 Hspa8 Hspb8 Hspe1
Hypk Idi1 Irak1 Irf7 Irf9 Isyna1 Itih3 Itih4 Itpa Jagn1 Jtb Kat2b Lcat Lcn2 Ldha Ldhal1 LOC679725 Lrp1 Lrrc42 Lss Macroh2a1 Maob Map2k5 Mbl1 Mdh2
Mmp14 Mpst Mrpl16 Mrpl28 Mrpl30 Mrps33 Mrps35 Msmo1 Msrb1 Mtarc2 Mvd Mvk Ndufa5 Ndufb8 Nedd8 Nfe2l2 Nherf1 Nit2 Nlgn2 Nop53 Npc2 Nr1h3 Nr1i2 Nrbp2 Nudt7
Nupr1 Oas1k Oplah Orm1 Os9 Osgin1 Pah Pbld1 Pccb Pcolce Pdcd2 Pdia5 Pet100 Pgcka1 Phpt1 Pitpnb Plaat3 Pnpla2 Pop5 Popdc2 Ppcs Ppm1b Prmt2ip Prodh1 Prodh2
Prph Prxl2b Psma4 Psma5 Psmb3 Psmb4 Psmb7 Psmc1 Psmc2 Psmc4 Psmd12 Psmd13 Psmd2 Psme1 Psme4 Pxmp2 Rab11a Rab17 Rab29 Rack1 Ran Rbm10 Rbp1 Rdh16 Retsat
RGD1309362 RGD1561181 RGD1564906 RGD1565157 Rnf139 Rpl10 Rpl32 Rpl35a Rps15 Rps17 Rps20 Rps3a Rps5 Rps7-ps20 Rps8 Sc5d Scarb1 Sdc2 Sdf2l1 Sdf4 Serpina10 Serpina11 Serpina3n Serping1 Sertad1
Slc16a1 Slc22a7 Slc25a30 Smcp Snrnp25 Snrnp27 Sparc Spp2 Stat2 Sts Sult1a1 Sult1e1 Sult2a1 Tacr1 Tbca Tcp1 Tfrc Tgoln2 Timm10 Timm10b Timm8a1 Tmed9 Tmem14c Tmem150a Tmem176a
Tmem256 Tmem50a Tmem97 Tmt1a Tns1 Tprg1l Tsku Txn1 Txndc15 Tyrobp Ube2b Ube2l6 Ubl3 Ubqln1 Ugdh UGT1A6 Uqcrh Urod Use1 Uso1 Usp14 Usp18 Usp3 Vdac3 Vtn
Yrdc Zfp260

Down-regulated or lower (273):
Abcb11 Abhd8 Abi1 Acly Acox2 Acp2 Acsl1 Acy1 Adh1c Adi1 Adipor2 Ak3 Akr7a3 Alb Aldh6a1 Amacr Anapc5 Apoc1 Araf Arhgef19 Asic3 Atp5f1d Atp5mc3 Atp5pb Atp6ap2
Avpr1a Baat Bcas2 Bckdhb Bet1 Bkgd Bola3 Bri3 Bsg Btf3 C1qbp C9 Ca3 Carhsp1 Cavin3 Cbr4 Ccl6 Ccz1 Cd74 Cdc42 Cdc50a Cdo1 Ceacam9 Cebpa Cela1
Ces1c CES5 Cideb Cldn3 Coa5 Comt Copa Cops9 Cpb2 Creg1 Crym Csad Csrp1 Cth Ctsc Cxxc5 Cycs Cyp1a2 Cyp2c11 Cyp2f4 Cyp4f6 Dctpp1 Ddc Ddx6 Dgat2
Dio1 Dnajc9 Dpys Ebpl Echs1 Ei24 Eif4e Emc3 Enpp1 Enpp2 Ephx1 Erp29 Esd Ethe1 Exosc5 Fabp1 Fads1 Fads2 Fah Fbp1 Fmo1 G6pc1 Gamt Gars1 Gbe1
Gc Gckr Ghdc Gk Grhpr Gsta2 Gstm1 Gsta3 Gstt3 Hacl1 Hal Hibadh Hmgn1 Hnrnpk Hrg Hsd17b2 Hsd3b7 Hspb3 Ibsp Immt Katnbl1 Kcna2 Pnp Kmt2b Lage3 Lamp2
Ldhd Lhpp Lias Lman1 LOC685548 Manba Marchf6 Mat1a Mcee Mgat4b Mgmt Mgst1 Mif Mpc1 Mpnd Mrfap1 Mrpl10 Mrps16 Mrps24 Mrps5 Mrps7 Mtarc1 Mtch2 Myadm Napa
Ndufb10 Ndufb11 Ndufb5 Ndufs7 Ndufv2 Nfatc4 Nipsnap3a Nit1 Nme2 Nrep Nt5e Osbpl9 Otc P4hb Pabir1 Pacc1 Pcbp1 Pck1 Pdia3 Pdk1 Pecr Peli1 Pemt Perp Pfkfb1
Pgap6 Pgk1 Pgrmc1 Phlda3 Pigr Pklr Plau Plg Plpp3 Pnrc2 Pon1 Ppp2r1b Prdx1 Prdx4 Prkd3 Psma6 Ptgr1 Pttg1ip Pxmp4 Rarres2 Rcbtb2 Rdh7 Rida Rmnd5a Rnase4
Rnf5 Rnls Rpl18 Rpl23 Rpl6 Rps10 Rps6 Rrp7a S100a16 S100b Sccpdh Sdhb Secisbp2l Selenop Sephs2 Serf2 Serp1 Serpina3c Serpind1 Serpini2 Sert1 Shmt2 Slc10a1 Slc27a2 Slc2a2
Slc34a2 Slc37a4 Slc38a3 Smad5 Smim14 Smpd1 Snw1 Sod1 Srd5a1 Srsf11 Ssr2 Ssr3 Stac3 Stap2 Stard10 Stmn1 Sub1 Suclg1 SULT1C1 Swi5 Taldo1 Thada Tln2 Tmbim6 Tmem205
Tmem218 Tmem53 Tnfrsf9 Tpt1 Tram1 Trap1 Trnt1 Tsc22d1 Tspan12 Ttn Tuba1b Tubb4b Ugp2 Ugt2b15 Vamp4 Vkorc1 Vps29 Vps51 Wbp2 Xylb Yipf1 Znrf1
